Set: K562 IVOSIDENIB 1ΜM 24H
Species: Homo sapiens
Database: Enrichr library Sciplex Drug Perturbation Signatures 2025
Set type: genes differentially expressed after treatment with a drug or compound
Resource: https://jaspar.elixir.no/

Up-regulated or higher (498):
MCCC1, PRKAR2A, GOLGA2, DNAJC3, PITRM1, ECSIT, LRRFIP2, CPSF1, PTCD3, RSPRY1, ABI2, AMBRA1, MTPN, TFB1M, ATAD2B, NDUFV3, UBE2E1, FAM120B, RASA2, RPL23, NUDCD3, NUP155, NCAM2, TMPO, MED13L,
ZNF407, RPS8, ZNF675, NCAPD2, PAFAH1B2, DIP2B, PSME3IP1, NUMB, EXOC4, ACVR1, SATB2, KDM6A, VPS26A, SLC30A9, SLC7A5, USP49, HYOU1, CCAR1, IBTK, UBE2K, GALNT2, RFWD3, PRKD2, CDKAL1, USP3,
DCUN1D1, PIAS1, CYTH3, MCM3AP, LRIF1, HSDL2, IMMP2L, ACTG1, PICALM, NIPAL3, CTCF, SNX13, VPS8, EXOC3L2, RSF1, AHI1, UBE2D2, GEMIN5, HOMER2, SLC2A3, GDA, PRP4K, RB1CC1, MCMBP, MCUR1,
PIGU, DNAJC11, TFDP2, DENR, NRAS, BCAT1, TBC1D23, SNRNP40, DOT1L, SF3A3, PTBP2, ZBTB44, TRAP1, RBM25, HERPUD2, MBD4, GMPS, COMMD1, MUSK, UAP1, SSBP3, RAD51B, RBM10, PRPF8, SRSF10,
MARF1, SRPK2, KLF3, QPRT, GGA2, VTA1, RLF, MYH9, JADE1, FAM178B, SPC24, MARK3, PLEKHA8, KDM4B, KCNH2, INO80, CAPZA2, NUDT3, LMAN1, RRM1, NFATC3, ARHGAP21, NIPSNAP2, PHACTR2, EIF3A,
PPP2CB, G3BP2, STRN3, MPZL1, SPPL2A, SLTM, SMARCC1, DMD, CDK7, NUCB1, TAPT1, PRKDC, RSU1, CAMK2G, ZNF217, ARHGAP5, DENND5A, ARPP19, YBX1, CENPP, CRY1, ARHGEF12, THRB, ACIN1, RPTOR,
FAM76B, DIAPH1, ORC3, MED13, IDE, PROC, ACYP2, CCM2, ZNF277, RYK, WWOX, PTPN1, TOP2B, GTSF1, CDC123, HSP90AB1, NDUFAF6, SCARB1, FARP2, STON2, RPL37A, TMEM165, UBE4B, HS2ST1, LRPPRC,
TMCO1, OXSR1, DDX10, SLC30A7, USP34, MICAL3, AFG2A, TFPI, TXLNA, HDLBP, U2SURP, NUP160, PUM1, THUMPD2, GTF3C4, UBR5, CALN1, CCNK, BRD4, GTF2IRD1, EXOC6, LPIN1, POU2F1, TYK2, RAP1A,
HSP90AA1, ASCC3, CUL5, XPO4, FBXO28, MRPS25, AK1, THOC1, CCDC88A, LNPEP, SLC25A15, RALY, ABCA3, MAD1L1, TAF15, ATP2B1, MLXIP, PSMA5, AGAP3, EPC2, SUCLG2, HIBCH, PNISR, ARPC2, CNST,
SLC2A13, TMEM131, GOLGA4, IGF2BP2, DAPK1, CHCHD3, SRSF4, TEAD1, PPP2R5C, UBN2, ENOSF1, SMURF2, DNM2, PACS1, PCMT1, SELENOI, DNAH8, SET, DMXL1, POLA2, PDE7A, HOMER1, RO60, SETDB2, ITFG1,
CCDC91, GDE1, PHF21A, SLC38A5, ARFGEF1, ELAVL1, TNRC6C, FANCL, SRPK1, KLHL8, DNAH14, AFF4, SNRPD3, NSRP1, CLYBL, AIG1, USP45, SNX27, STXBP5, OSBP, TERF2IP, SLC18B1, ARIH1, SACS, IGF2R,
SIK3, SRP72, PHKB, RNF216, TLN1, DESI2, SEC24D, NDUFB2, DDI2, SPAST, NAP1L4, LUC7L, ATP2A2, RAB10, TBL1XR1, AKAP8L, RORA, NUDC, MBNL2, PHF14, MIB1, PPHLN1, SLC25A12, QKI, USP14,
GRB2, ZNF121, BLM, ATAD5, ELP4, NEMF, RARS2, YWHAZ, TYW1, HAT1, STX8, VPS52, NASP, CDC45, VMP1, HIP1, B3GALNT2, STK40, SPRED2, PA2G4, MCAM, SIN3A, CASS4, RPL7L1, TNFAIP8,
CDC73, MMS19, SLC25A23, RPLP1, DNAJC9, WDR27, TOP3B, TMEM164, ANKRD17, GALNT11, NLRP1, FBXL12, APPBP2, HIPK2, MTDH, GTF2I, CDK19, YES1, TGOLN2, PI4KA, ZNF654, SYNJ1, TSEN2, SNU13, TAOK3,
DENND4A, PCSK6, ATP6V0A1, MRPL41, R3HDM2, KNTC1, KANSL1, SCFD1, TTC14, GPATCH2L, CLIC4, EPN2, RAD51, AHCTF1, ARHGAP24, TAX1BP1, RTF2, INSIG1, KDM4C, METAP1, FXR1, H3C4, NUDCD1, PDIA3, UBR2,
PPM1B, TOMM70, DNAAF9, GPATCH8, NUP214, UTP20, CTPS2, ATP6V1D, PIK3CA, KCNQ5, SRRM1, IQGAP2, METTL15, NUP210, RPL37, PAICS, KIAA1958, PIK3CB, CDC42SE2, RPL6, RPS29, H2AC6, TKT, SYCP2, HERC2,
CNOT10, NUMBL, MICU1, SOS1, RHAG, BDP1, ATAD2, PRR3, SLC35F2, DGLUCY, RAP1GDS1, CCT4, CMC4, SND1, UBE2E3, IREB2, KMT2E, ZMYM2, EIF3B, PAN3, UBE3C, MARCHF3, RAB5A, XPR1, SUCLG1,
NUP133, RPL5, ATP1A4, UQCRH, SBNO1, FOXN2, COG8, TLK1, TTF2, RIOK3, RBM39, POLR3B, FAM133B, CNNM2, PGAP2, GSE1, TASOR2, VAPA, SUPT6H, STYXL1, PCGF6, KIF13A, TAF3, SKI, OSBPL9,
DARS1, ALDH1A2, ANKRD10, CTBP2, TRIM13, TIMM23, PPT1, YDJC, WDR73, PDLIM5, RCC1L, DOCK8, PARP4, PKN2, ECPAS, GGA1, SYCP2L, DYM, RABGAP1L, RBM15, VEZT, LARP4, SYAP1, PPARGC1B, SCAF11,
SFTPA2, ZFPM2, PIK3C2A, MRPS18B, TTF1, P4HA1, PIGN, PEX7, GATAD2A, NPC1, SEC63, GNG5, HOOK3, MIS18BP1, ZRANB3, LUC7L3, P3H1, RDX, TAF2, TRAFD1, CHD1L, LRRC58, ARID4B

Down-regulated or lower (500):
TMEM116, RICTOR, BICRAL, ATP5MC2, KIF14, TM2D1, GNB1, SLC6A6, NGLY1, SCN9A, PPP1R10, MAPK6, TMEM108, COX7C, EIF4G2, ZNF804A, MTCL2, ADNP, IPO9, NDUFAB1, ARHGAP18, NFIA, VARS1, GATA1, FBXL13,
EIF3M, GPHN, LIAS, ITSN2, BMP2K, ANP32B, HP1BP3, SIL1, EPB41, BRIP1, UBE2J2, RHOBTB3, POM121C, GALNT15, CARS1, NOC2L, RPL15, CDK6, DNAJC2, USP8, S100PBP, RPS18, WDR26, AKAP8, PTGES2,
DDX17, HNRNPUL1, MFSD12, SEL1L3, GRB10, HADHA, USP42, RTN3, ARRB1, SINHCAF, NEB, SLC44A5, AAGAB, LAMP2, PPP1R9B, APOE, TMEM50A, RNF130, SEL1L, RCOR3, MAP3K4, KRT18, MARK4, SLCO2B1, FNDC3B,
EEF2, COMT, MAP4K4, POFUT4, SMC4, NVL, ZNF347, MYLIP, UBE2R2, FYCO1, ANK3, PLEKHM2, ZMYM4, KRT8, SPPL3, CMIP, HYCC2, BTBD9, TBC1D5, SUGP2, ADGRE5, HBG2, ANK1, TNKS, YARS1,
PTPRA, TRAPPC10, RPL38, KTN1, ASH1L, RNF168, GALNT5, ASPM, NACA, ANO10, P4HB, NADSYN1, ETV6, CEMIP2, MYO3B, UBAC1, HBG1, SDHAF3, ZNF440, ESRRB, SNX9, ADD3, ASPH, MACF1, RC3H2,
IPO7, CDC42BPA, TEC, EIF2B3, TUBB, GON4L, KMT2A, HSPD1, LSM14A, PHF20, ROCK2, SIPA1L3, PCNP, UPF1, KIF4A, OSTC, SEH1L, MAGT1, COPS3, ARHGAP11B, CHD1, NAV1, CHORDC1, RPS21, FAM13A,
XXYLT1, TPX2, MRPL37, AUH, VCF1, EPS15, NECTIN2, DEAF1, HMGA1, RHOT1, MYL6, EHBP1, BACH2, SPRED1, GATAD2B, ZSCAN5A, SMARCC2, GATAD1, PCM1, SENP7, RPS15, UTP6, BRAF, TOX4, CLIP2,
BAZ2B, DYNC2I1, SSH2, MMAB, DTD1, ABL1, PHACTR4, HSPA9, SCFD2, PBRM1, FNIP2, ESF1, IQCB1, AFG3L2, ZNF609, MYO9B, REXO1, FLAD1, POTEF, MED27, PRKCA, ZNF638, TSPAN14, PTRH2, SMC6,
DIAPH3, ATXN7L1, TRIT1, CCDC88C, RUNX1, RNF115, GDI2, SERINC3, FANCD2, CNTN5, TOP2A, KMT2C, TMEM117, POLR1B, ETNK1, GBE1, SLC35F5, TIMP1, PSME4, KIF13B, SEC14L1, GDNF, MAP3K2, MZT2A, DOCK2,
RBM26, KLHDC10, ARHGAP35, KAZN, SMYD3, CMSS1, YEATS2, WDR20, NBAS, HLCS, PQBP1, HNRNPM, KHSRP, ZFYVE28, TMEM127, SUPT3H, CORO2A, BRD8, HSP90B1, RPL30, RUFY2, GNAQ, ADCY7, CHD9, DYRK1A,
UBL4A, CSE1L, ARFGEF2, GFM2, NCALD, MAGI3, ZBTB20, CLCN6, SLX4IP, HDAC4, MYO1D, RERE, EXOC6B, PALB2, TMBIM6, ADGRV1, CYRIB, SRRM2, THUMPD1, UBR1, MSI2, ATXN2, NR6A1, ATP2B4, MAN1A2,
UVRAG, JARID2, DDX39B, RBX1, TTC17, MEIS2, CDC25C, CAMKMT, NFYC, AGPAT5, LONP1, EIF4E, CDC42, AGPAT3, FRRS1, BCAS3, RBM3, ZNF451, RHBDD2, OSGEP, ACACA, DNA2, RHOC, ZC3H3, GFOD1,
ST3GAL3, PTPRJ, EFTUD2, RSL24D1, PRKCSH, NCOA3, SLC7A11, FAM222B, CLIP1, MTHFR, CCDC137, ZMYND8, HNRNPA3, RBL1, TAC4, EIF2S3, METTL8, FAAP20, ZFR, RPS6, INTS9, GAB2, SPIRE1, RHEB, MAP4,
PPM1E, RUNDC1, JAK1, NAP1L1, ADGRE2, RTN4, NMU, CEP85L, BCL7C, PDE4D, PILRB, UPF2, RPL23A, BAZ1B, MAPK14, ARMC1, WNT5B, ATXN10, EIF5B, CRPPA, POLR3G, CNKSR3, PUM2, KHDRBS1, NR2F2,
MYB, PRDX1, CPEB1, RELN, TAPBP, RHOH, PLCL1, LTBP1, SPTBN1, SLC38A9, ABHD2, TXK, GSTP1, AGAP1, SACK1A, ZDHHC5, SAE1, CAPRIN1, CREBBP, MYO18A, EIF1, ZNF618, TNPO3, RBM41, PRKX,
ZC4H2, ZEB2, KIF20B, CRADD, MYO6, CDCA2, ASXL2, SNRPC, NIBAN1, WASF2, AFF1, STIL, CUX1, LIMS1, TBC1D22A, PRMT5, MRPL4, DTNBP1, USP6NL, DENND1A, CCNY, SRBD1, ARFIP1, PLK4, GTF2H1,
SAMD4A, TNRC18, GPBP1, BICD1, CKAP5, CDCP1, PTK2, FER, DLK1, MBNL1, RCOR1, ST7L, PTPN7, CARD11, OPA3, SCG3, TMOD1, PRPF38B, GFPT1, FHIT, BTF3L4, GART, TFCP2, SLC22A4, PFDN2,
PSMA1, PARD3B, BRF1, TPT1, YTHDF2, EPAS1, TRIM28, RCL1, RPL35A, INPP4A, MECP2, RPS19, MTFR1, ARTN, PPP6C, ZNF789, ABHD3, MBD5, KDM5A, RHOA, TTI1, LMBR1, NF1, XKR3, SMARCA4,
CEP350, RPS11, TWSG1, KLHL23, PRELID2, RMDN1, NLN, SSR1, TET1, STK4, GOLT1A, PUS7, ERC2, BRCA1, PARP14, MAP2K5, ECM1, MAML2, PRKCB, OSBPL3, CDC27, RANBP2, RFC2, BSG, SMG6,
PIP4K2A, HBE1, SGMS1, AKIRIN1, BMAL2, HNRNPK, BABAM2, SMIM44, WDR59, KIF18A, GPATCH4, MYH10, FCHO2, ARL15, DST, FNBP4, CLINT1, RPL7, GNGT1, AARS1, COPA, HADHB, UBXN4, EPC1, NCAPG
